Organism: Homo sapiens
Source: CM4AI KOLF21J CRISPRi Gene Perturbation Atlas, Harmonizome

Up-regulated genes (233):
ABCA8 ABRA ACOX2 ADAP1 ADORA2A ADTRP ALDH1A2 ALDH8A1 ALKBH1 ALPK2 ANKRD20A1 APBB1IP ARGFX ARHGEF15 ARSI ASCL2 ASCL5 BHLHA9 BNIP5 BPIFC BTNL9 C11orf42 C17orf100 C1orf174 C3orf22
CABCOCO1 CATSPER3 CATSPERH CBLIF CCDC144A CCDC187 CCSER1 CD300A CDHR5 CDKN2A CEACAM20 CEMP1 CHRNA6 CHRNB3 CLC CLEC14A CNTF CNTNAP4 CRB1 CRYBA2 CXCL1 DAO DBNDD2 DDN DEFB131B
DEFB134 DLX4 DMBX1 DNAJC4 DRP2 DUSP8 ECM1 EDAR EEF1AKMT1 EHBP1L1 ERFL ERVW-1 EVPL FBXL8 FBXO15 FMO1 FREM1 FREM3 FRG2C GALNT9 GBX2 GDPD2 GFI1 GJB3 GJB5
GMCL2 GNLY GOLGA8J GYPA HDAC2 HEATR9 HIC1 HINT1 HNRNPA1L3 HPGDS HRG HS3ST2 HSPB2 HTR6 IFT57 IMPG2 INHA INTS5 IQCC IRAG2 IRX5 ITGB7 KCTD21 KHDC3L KIF2B
KIFC1 KLF10 KLK14 KNG1 KYAT3 LAMP3 LCNL1 LHFPL1 LOC124903233 LRRC10B LY96 MATCAP2 MC5R MESP1 METTL23 MFSD6 MKRN1 MKS1 MLN MMAA MYBL2 MYH8 NAALADL1 NCAM1 NDUFA6
NOBOX NOTCH2NLB NPIPB8 NPR3 NPTN NR0B1 OIT3 OR10A3 OR1B1 OR52H1 OR9Q1 OVCH1 OVOL3 P2RY2 PABPC1L2B PAX7 PCDHGA12 PCDHGB4 PDE6C PDIA2 PDZD9 PEG10 PGBDF PID1 PIK3C2G
PIK3IP1 PIM2 PKP1 PLA2G3 PMP22 PROCA1 PRR22 PRR4 PRSS33 PRTFDC1 PTH2 PTPRR PVRIG RAB36 RASD1 RBM15 RD3 RNF128 ROBO3 RPL3L RTF1 RTL5 SAMD5 SCGB3A1 SCGN
SCN7A SDR16C5 SERPINB7 SFPQ SHISAL2A SIDT1 SLC22A1 SLC22A11 SLC23A3 SLC24A1 SLC26A4 SLC32A1 SLC34A2 SLC39A4 SLC6A3 SLC9A4 SLITRK6 SMIM10L2B SMIM36 SMTNL1 SPAAR SPATA22 SPDEF SPEG SPINK13
SPP2 ST6GALNAC2 SULT6B1 SYCP2 TAFA1 TAL2 TAS1R1 TAS2R13 TAS2R60 TCEA3 TEKT3 TGM1 THSD8 TMEM121 TMEM176A TMEM238L TMEM270 TMOD4 TSKS TTLL3 TTLL9 UBA7 UCHL5 VTCN1 VWA3A
WDR91 WFDC13 XCR1 YY2 ZAN ZC2HC1B ZNF408 ZP2

Silenced gene: KCNQ4
